MGS1340 Murine male age10to12w heart v 17 non muscle tissues GSE9954
Mus musculus, Enrichr library SysMyo Muscle Gene Sets

Study: GSE9954
Set type: genes differentially expressed in disease samples or models against controls
Resource: http://sys-myo.rhcloud.com/

Down-regulated or lower (84):
1700123O20Rik, Abhd17b, Abi1, ADSS, Ap2s1, Arf1, Arpc4, Atf6b, Atg4c, Atp6ap2, Atp6v0d1, Bag4, Brd2, Btaf1, Bzw1, Caap1, Ccz1, Cdk8, Copz1, Dcaf10, Dcaf13, Ddx46, Ddx5, Edc3, Eef2,
Eif5, Elof1, Exosc7, Fam91a1, Fbxo9, Frg1, Gatd1, Glyr1, H2az1, Hars1, Ist1, Mib1, Mon1b, Msl2, Nop9, Nup50, Ormdl2, Pdcd4, Pfn1, Phax, Plrg1, Ppp4c, Ppp4r2, Puf60, Pygo2,
Rbm10, Rbm34, Ric8a, Rnf145, Rnf4, Rpe, Rpn1, Rsrc1, Rtcb, Senp2, Sgf29, Sipa1l3, Snrnp70, Sp3, Spg21, Srsf9, Ssb, Sumo3, Supt6, Tbcd, Tmem128, Tor2a, Trappc11, Txn1, Usp33,
Vcpip1, Wapl, Wdr46, Xab2, Xpot, Yy1, Zc3h15, Zcchc2, Zfp217
